Lapatinib ditosylate_RKO
Homo sapiens, Harmonizome dataset Tahoe Therapeutics Tahoe 100M Perturbation Atlas

Lapatinib ditosylate perturbation in RKO cell line (Tahoe Therapeutics)

Set type: drug perturbation
Association: gene-drug perturbation associations by differential expression of gene following drug perturbation
Measurement: gene expression by RNA-seq

Increased expression (100):
- FRMD6 (FERM domain containing 6)
- ABL2 (ABL proto-oncogene 2, non-receptor tyrosine kinase)
- ARHGAP22 (Rho GTPase activating protein 22)
- EXT1 (exostosin glycosyltransferase 1)
- TPT1 (tumor protein, translationally-controlled 1)
- RPS12 (ribosomal protein S12)
- HDAC9 (histone deacetylase 9)
- SEMA3A (semaphorin 3A)
- SAMD4A (sterile alpha motif domain containing 4A)
- NAV2 (neuron navigator 2)
- RPS3 (ribosomal protein S3)
- NAV3 (neuron navigator 3)
- FRMD4A (FERM domain containing 4A)
- RPL37A (ribosomal protein L37a)
- MCTP1 (multiple C2 and transmembrane domain containing 1)
- RPL26 (ribosomal protein L26)
- HIVEP2 (HIVEP zinc finger 2)
- SGMS2 (sphingomyelin synthase 2)
- INTS6 (integrator complex subunit 6)
- RPS8 (ribosomal protein S8)
- NABP1 (nucleic acid binding protein 1)
- ZEB1 (zinc finger E-box binding homeobox 1)
- PHC2 (polyhomeotic homolog 2)
- HMGA2 (high mobility group AT-hook 2)
- RPL13A (ribosomal protein L13a)
- EFNB2 (ephrin B2)
- AGO2 (argonaute RISC catalytic component 2)
- RUNX1 (RUNX family transcription factor 1)
- GFPT2 (glutamine--fructose-6-phosphate transaminase 2)
- MCL1 (MCL1 apoptosis regulator, BCL2 family member)
- EGR1 (early growth response 1)
- RPL35A (ribosomal protein L35a)
- ZSWIM6 (zinc finger SWIM-type containing 6)
- ZNF438 (zinc finger protein 438)
- FLNB (filamin B)
- RPL7A (ribosomal protein L7a)
- RCOR1 (REST corepressor 1)
- RAB7A (RAB7A, member RAS oncogene family)
- JMJD1C (jumonji domain containing 1C)
- ASAP1 (ArfGAP with SH3 domain, ankyrin repeat and PH domain 1)
- SPTAN1 (spectrin alpha, non-erythrocytic 1)
- HMGA1 (high mobility group AT-hook 1)
- RPS2 (ribosomal protein S2)
- P4HB (prolyl 4-hydroxylase subunit beta)
- PTPRG (protein tyrosine phosphatase receptor type G)
- SERPINE1 (serpin family E member 1)
- ASAP2 (ArfGAP with SH3 domain, ankyrin repeat and PH domain 2)
- IFI6 (interferon alpha inducible protein 6)
- RPS29 (ribosomal protein S29)
- VPS13B (vacuolar protein sorting 13 homolog B)
- IMMP2L (inner mitochondrial membrane peptidase subunit 2)
- SQSTM1 (sequestosome 1)
- RPL9 (ribosomal protein L9)
- ADTRP (androgen dependent TFPI regulating protein)
- EEF1G (eukaryotic translation elongation factor 1 gamma)
- MAPKAP1 (MAPK associated protein 1)
- CORO1C (coronin 1C)
- SIPA1L1 (signal induced proliferation associated 1 like 1)
- PITPNC1 (phosphatidylinositol transfer protein cytoplasmic 1)
- HNRNPA2B1 (heterogeneous nuclear ribonucleoprotein A2/B1)
- DGKI (diacylglycerol kinase iota)
- RPS27A (ribosomal protein S27a)
- LARGE1 (LARGE xylosyl- and glucuronyltransferase 1)
- DLC1 (DLC1 Rho GTPase activating protein)
- HSPA8 (heat shock protein family A (Hsp70) member 8)
- SFPQ (splicing factor proline and glutamine rich)
- GPATCH2L (G-patch domain containing 2 like)
- PPP1R15A (protein phosphatase 1 regulatory subunit 15A)
- HERC4 (HECT and RLD domain containing E3 ubiquitin protein ligase 4)
- RPS25 (ribosomal protein S25)
- SND1 (staphylococcal nuclease and tudor domain containing 1)
- RPL6 (ribosomal protein L6)
- KDM6B (lysine demethylase 6B)
- SPRY4 (sprouty RTK signaling antagonist 4)
- RALY (RALY heterogeneous nuclear ribonucleoprotein)
- ANK2 (ankyrin 2)
- MT2A (metallothionein 2A)
- RPS17 (ribosomal protein S17)
- RPS13 (ribosomal protein S13)
- CUTC (cutC copper transporter)
- RPL38 (ribosomal protein L38)
- CAPRIN2 (caprin family member 2)
- CMIP (c-Maf inducing protein)
- SP100 (SP100 nuclear body protein)
- SLC20A2 (solute carrier family 20 member 2)
- PRKCE (protein kinase C epsilon)
- APLP2 (amyloid beta precursor like protein 2)
- HSPA9 (heat shock protein family A (Hsp70) member 9)
- AGAP1 (ArfGAP with GTPase domain, ankyrin repeat and PH domain 1)
- RACK1 (receptor for activated C kinase 1)
- RPL12 (ribosomal protein L12)
- IGF2 (insulin like growth factor 2)
- ERCC1 (ERCC excision repair 1, endonuclease non-catalytic subunit)
- WNT2B (Wnt family member 2B)
- SPSB1 (splA/ryanodine receptor domain and SOCS box containing 1)
- RPS10 (ribosomal protein S10)
- SMYD3 (SET and MYND domain containing 3)
- RPS27 (ribosomal protein S27)
- RPL36A (ribosomal protein L36a)
- SLC9A1 (solute carrier family 9 member A1)

Decreased expression (100):
RBPJ, ITGB1, RPLP1, CALD1, HSP90AA1, PTMA, HSP90AB1, HSPD1, TMSB10, RAD21, PDIA3, HSP90B1, DIAPH3, UAP1, MAP4K5, RBM39, TAF1D, RBM25, PKM, RPLP0, HSPA5, AKAP9, POTEF, ZNF292, CAPZA1,
GNAS, USP3, YWHAZ, LOC112694756, SMURF2, RPS4X, RPS6, ENO2, UBA6, SETD5, RICTOR, SEPTIN7, PRRC2C, MATR3, TNPO1, NPM1, KPNB1, SRRM2, SMCHD1, PRKDC, RNF145, SRPK2, TTR, KMT2C, DEK,
U2SURP, SCAF11, RRBP1, UBR5, TPX2, TMEM87A, BAZ2A, TPM4, TRIO, BBX, RPL32, NF1, LDHB, CBX3, SREK1, MIS18BP1, MIER1, TRAM1, XPO1, ARID4B, LCORL, EIF3E, EIF5B, SLC25A36, ZFR,
TXNRD1, UBE2K, PIAS1, S100A2, WAC, BZW1, CANX, NPR2, TOP2A, TCERG1, ERO1A, WDR45B, RLF, SMC4, ADAM9, NUDCD1, G2E3, PNISR, PAN3, ROCK1, CHD1, TIMP1, KRR1, ADAMTS6, GOLGA4
